CRCGN011_HEPG2_24H:K22
Homo sapiens, Harmonizome dataset Carcinogenome Chemical Perturbation Carcinogenicity Signatures

p-chloroaniline 5.03 um perturbation at 24 h in HEPG2 (Carcinogenome)

Set type: small molecule perturbation
Association: gene-small molecule perturbation associations by differential expression of gene following small molecule perturbation
Measurement: gene expression by L1000 assay

Increased expression (26):
MLLT11, CXCL2, LCN2, P4HTM, NOTCH1, LYN, PRKCH, CCL2, SRC, CYCS, EPN2, PCK2, CHN1, GPER1, TNIP1, MTHFD2, DDIT4, GSTZ1, TBXA2R, PLEKHB1, POLD4, PGM1, RAB32, NSDHL, UNC50,
PHF10

Decreased expression (21):
CCNB2 LAP3 MRPS2 CDC20 LDHD UGDH IARS2 OXA1L DERA FGFR4 PCNA MAPK13 GRWD1 BTNL8 SNX11 GHR ZMIZ1 TOMM34 TOPBP1 NHEJ1 SMIM5
